Set: Genes Up-Regulated In R6/1 HD Mice PMID30811995
Species: Homo sapiens
Database: Enrichr library HDSigDB Human 2021
Study: PMID:30811995
Set type: gene signatures collected for Huntington's disease research
Resource: https://www.hdinhd.org/

Genes (619):
SEMA6C, GATAD2A, NIPAL4, PRR13, H2BC7, CBX4, PARP10, PCDHB7, ATAT1, MYD88, RUMY3, SALL3, TCTN2, TUSC1, MGAT4C, DHX37, AKAIN1, PNN, TJAP1, WDR5B, PCDHB12, MCM6, CALCRL, TDRD5, RAB9B,
PCBD2, TSPAN6, AHI1, CAST, CD200, HOOK2, DHRS4L1, BARX1, SMIM30, GTF3C6, PCDHB5, ITPKC, MIR100HG, SASS6, STRIP1, POLR2A, GTSE1, ABCA1, RNF213, ESR1, H2BC4, TMEM255A, SDHA, ONECUT1, ARHGAP36,
NIF3L1, SAT2, RUMY2, ABCA7, STIL, CAPN5, CAPRIN2, CCDC177, GPR179, DLL3, NAP1L5, ACOT2, CFAP184, GREB1, NKX6-1, TMEM86B, NEXMIF, SLC35G2, BEX1, PCDHB4, VWA5B2, KIF4B, RLN2, N4BP2, PLXNB3,
TMC3, LAPTM5, POLA2, TAF4B, DLK1, MAPDA, GRN, NECTIN2, FAT1, HEPACAM, FLNC, DPYD, ITFG2, ZNF250, NUDT12, HK1, ERMARD, PCSK1N, RNR2, RTL8C, ONECUT2, LINC01089, GPKOW, TRA2A, MORC4,
SAP130, CEP192, ACSF3, MRI1, TAOK3, ZCCHC3, GPR161, ZNF367, PRR3, CNTN6, ENAH, PARP12, SNHG11, TMPRSS5, ASL, SH3BP5, PARP8, RTL8B, RLN1, RSKR, ASPDH, PSMD7, PAFAH1B3, ANP32E, SUGP1,
PASK, QPCT, KIRREL1, ADAMTS6, PALLD, STK36, HOXC4, SNRNP48, CREB3L2, MPZL1, CUEDC1, TCEAL5, MAGEL2, USP18, ARRDC1, DNAL1, TNNT2, SEMA4D, FGD1, CEP120, TRIM17, MIR134, KLHL1, AIP, SLITRK6,
SCN9A, IFI44, IGF2BP3, LRRC47, NELFB, SPAG5, SNF8, BEX2, CENPE, CLN3, HSPBAP1, IRGM, TEX14, H2BC21, UBE2L5, MIR544A, CYP4X1, H2BC10, ERBB3, PCED1A, ZCWPW2, MTA3, PRRT1B, HAUS7, DZIP1,
GPRASP1, MARCKSL1, GPRASP2, NFAM1, SH3TC2, ATP2A3, PRRC2C, IL17RB, DUSP15, GUCY2F, PRKAR2A, ZEB1-AS1, NFIL3, RNF26, KIF26B, ECE2, GALNS, STAMBPL1, GDAP1L1, INSYN2B, PPP1R26, H3C14, FOXP4, PRR22, SLC2A10,
TMEM278, PLD6, AQP11, SNHG3, PLA2G4A, LCTL, ETAA1, ANKRD45, MEOX2, SHMT2, ANO5, CCR5, CKS2, SEMA4G, GAA, ACIN1, AGBL4, VWA5A, PROB1, ADI1, KLHL14, BID, H3C15, ARMCX4, CSF2RA,
SELENON, PSME1, AKR1C4, TENT5B, HAP1, ZNF618, TMEM130, AKR1C2, DLEU7, PREPL, WBP2, CCDC77, CDC50B, HSP90AB1, CDCA2, FIBIN, PARP14, NCAPG, STAT4, ITGB4, SYP, DHRS4L2, SYCP2L, CBX8, RDH12,
STIP1, TCOF1, CNTRL, CPTP, DACH2, LHFPL5, ADGRG2, NFE2L3, CEP164, PPP2R1B, HPGD, GAB2, PCDHB13, MAP2K3, VANGL2, DHRS4, FAM50A, SLC35F5, ECM1, PLXNA3, ENPP3, KAZALD1, CDC45, SFMBT2, NFYC,
SPAG6, AHSA2P, CHTF18, GMDS, ADAMTS19, ENKUR, KIF7, MROH1, SLC7A1, NRIP2, SLC30A2, MYBL1, CRACD, H2BC8, DRC4, CAND2, WDR6, RAB23, ANXA5, ERCC3, COL11A1, FGD3, CCHCR1, TTC39A, EIF2AK2,
NFXL1, GJC2, CDC20, TBKBP1, CDC25A, HIPK2, CCAR1, ECT2, ACOT1, SOX10, SPATA1, CFAP54, AKR1C1, USP41P, EMID1, STAT1, STK33, ACOT7, ABCA8, OTUD7B, PABPN1, AKIRIN2, STXBP6, GNG3, ANAPC7,
NPY1R, OLIG1, SPACA6, TUBD1, ZDBF2, RHNO1, ZSCAN29, BEND3, NAA80, RUMY4, GPR45, SLC1A6, SALL1, APPBP2, LTBP4, TP53, IL12RB1, LRRN3, SMOC1, CBR1, WT1, SGF29, ABCB10, ITGAV, ZC3HAV1,
LRRC9, GGA1, RECQL4, ZFP92, TMEM192, PCDHB11, PPM1G, PHF2, TCEAL3, SUV39H1, RELB, PRPSAP1, IFIT1B, CASTOR2, PRR11, PCDH19, CNPY4, NKPD1, PDE6B, ALYREF, AKR1C3, KLHL20, ZSCAN2, GREB1L, HNRNPH3,
NFYA, CKAP4, GUSB, F2R, FBN1, FAIM, EIF3B, IRF7, RPL28, SPAG4, SMC2, TRIM26, INSC, CDCA3, POU4F1, GLDN, CHADL, SH3YL1, MACROH2A1, CBX7, GSTO1, ZNF692, MICU3, LTK, CDKL1,
PCDH20, NOL10, COL6A2, ATAD2B, PPL, BAHCC1, HNRNPA2B1, WIZ, IGSF3, SAMD14, GAB4, PSMD3, PLCZ1, PARP9, TSC22D2, RHOV, BCKDHB, HOXC5, NKX2-2, HDAC7, PPP1R3F, TPX2, NACAD, ZNF274, CNNM3,
LMX1B, RACGAP1, PODXL2, TIMP2, CST7, GATA2, TAF15, HEXIM1, PCDHB2, CAPN12, THSD1, ARHGAP11A, GGACT, IRX5, PAX6, PCDHB3, PCDHB15, KIF4A, CDC42EP1, ASB16, GRB10, AGL, NR1H2, TRMT2B, MAD2L1,
CCNE1, MASTL, REL, CDADC1, H2BC6, ASF1B, LMF2, TOX3, RSAD2, ZNF217, OASL2P, PHYH, MRGPRE, SLC75A1, CITED2, ELAC1, PSMC3IP, DYNLL2, YIPF2, TCP11L1, TMEM170A, ZNF22, EXOC3L4, C4B, CCDC138,
GSPT2, TWIST1, PRPF3, VPS37D, ARID5B, DTX3L, MEX3A, ACY3, DEDD, ZCCHC18, WIPF1, FAM219B, NUDT6, TDG, OAS2, SSH1, SREBF1, FAM3C, PSMB10, BRS3, BRINP3, CUL7, SRPRB, DLG5, LIN28B,
MAGEE2, TTN, FCHSD1, EPB41L4B, PCDHB8, SRSF4, ZCCHC12, RUMY1, UBE2L3, SYTL2, SHISA3, BTC, MACROD1, USP13, SLC38A1, PRRC1, TRPV2, POGLUT3, FKBP4, SLC35E3, H3C13, DUSP16, TTC28, RPL3, COL9A2,
CYS1, NFATC3, FKBP14, CYB5R1, PANX2, SACK1B, IDH3A, GNG4, WDR76, DDX21, PCDHB14, GFAP, DDX18, THBS2, SKOR1, TRIM56, CHD3, RAB39A, ERAP1, SPHK2, HCFC1R1, XRCC2, GNAI2, MIR543, NPR2,
SCRN2, TAP2, RGS19, C4A, TNFRSF13C, SEMA3D, P2RX7, GFPT1, ALDH9A1, SLC39A6, AFG3L2, MSI1, HSF4, HSP90AB3P, HS3ST1, CAMK2N2, CNRIP1, TRIM25, TCFL5, CASQ1, TMUB1, ZFAS1, RTL8A, STX12, ACTR5,
SUMF2, ATP10B, MYL6B, DGKA, ASAP3, PROX1, CASTOR3P, BAG2, CCDC87, BAIAP3, RNF5, ARMCX5-GPRASP2, HMG20A, ZNF711, ITGAX, MAP3K20, H2BC5, RPS6KA6, MFN1, SYDE1, SUSD2, PHF1, DCHS1, RCOR2, IFIT1,
DCDC2, TNS3, MIR382, RBM11, BEND4, VILL, GALNT6, NAGK, ARMCX6, ADGRG1, C4B_2, RTP4, VAT1, SLC5A5, SMIM24, NOP14, LAD1, IGSF10, CKS1B
